Gene set: SA-417716
Species: Homo sapiens
Database: Enrichr library LINCS L1000 Chem Pert Consensus Sigs
Set type: genes differentially expressed after treatment with a drug or compound
Resource: https://maayanlab.cloud/sigcom-lincs/#/Download

Up-regulated or higher (246):
RBP1, PCNA, PRKCA, MYL2, PLK1, CDCA4, LIG1, SLC17A3, TUBGCP3, TEX30, ID4, SRSF1, CDC7, TGFB3, CCNF, SNX7, PPP2R5E, SMYD2, MICAL2, KRAS, ZNF185, KIF14, GTF2H4, GPSM2, CDC25B,
NSD2, AURKA, RNASE3, SPINK5, GTSE1, CAD, DPYD, POLA1, FANCG, PNMA2, MCM4, ASPM, POLR2L, TMEM164, CALML3, SDC4, MTERF3, MCM6, ITGA3, WT1, EFEMP1, PPP1R3C, CRCT1, G3BP1, NEDD4,
NOTCH2, RAD23B, SUPV3L1, TGM3, AK4, CHEK1, VCAM1, GATA6, PODXL, HOMER3, DPEP1, DCXR, REX1BD, ATMIN, NKG7, SRPK1, BST2, TTN, MCUR1, PTGIS, STAB1, HLA-DQA1, TFPI2, CRYAB, CD8A,
TOP2A, KLK12, LSM7, CLIC3, VIM, NES, KLK10, NEIL3, MYL1, MYOF, HSPA13, DES, SOX9, CORO1A, KLK11, FAM3C, PDZK1IP1, UBE3C, IL13RA2, MYH2, PRDX4, EFNB2, CCNA2, ZNF706, IL2RG,
CSRP3, CXCL14, RHOBTB1, DGKZ, TM9SF2, FXYD5, AMACR, ZDHHC6, NUTF2, HLA-DMA, PAK1IP1, MYBL1, KLK7, CXCL11, SPRR1B, CXCL12, KIF18B, RHCG, ALDH4A1, SLN, RNF115, KIF11, CDA, KLHL41, MRPS16,
PHLDA1, PIGG, RAP2A, COMMD8, NAT1, ACTC1, COG2, RRS1, LYPD1, POPDC3, C7, FBP1, HPRT1, PRSS3, CDCA8, ANXA9, LYPLA1, CRNN, TMEM230, MKI67, TARP, KIFC1, FLG, STXBP2, NPR3,
CNN3, JPT1, PXMP2, SPDL1, EPS8L2, ZNF274, TST, AMOTL2, ALOX15B, MCM2, CARD10, SAMSN1, SUV39H1, IGFBP4, THBS1, SLC25A24, ALDOB, TMPRSS11E, TNNI1, TPX2, SATB2, TNNC2, KRT18, MALL, SLC37A4,
PTX3, SPRR1A, SPAG5, SLC26A2, TLR4, RGS4, DEFB1, IL32, DARS2, SERPINB2, TNNT1, EREG, LUM, CDH17, PDLIM2, CTSA, ADIRF, ANXA3, DKK1, MPO, SH3BGRL3, CYP3A5, ERG, DSP, TGM1,
GINS1, PSRC1, ENG, DEPP1, REXO2, BCAT2, UBE3B, LSM5, SERPINE1, CKM, DACH1, KRT16, MCOLN1, SRGAP2, NOTCH1, XPO7, KIF18A, CENPF, NRIP1, MTHFD1, MCTP1, MNAT1, LCP1, AURKB, PDGFC,
UBE2C, PCTP, NRP1, RASA1, UNG, SRGN, SPRR2B, CAP2, DUSP5, THBS2, PRKDC, POLD4, SLURP1, HAS2, KLK8, INSM1, IVL, FERMT1, RRBP1, DTL, ALDH6A1

Down-regulated or lower (246):
A2M, ACKR3, ACSL1, ADM, AFP, AHSG, AKR1C1, AKR1C2, ALDH1A1, AMPD3, APBA2, APOA1, APOA2, APOB, AQP3, ARID4B, ARMCX3, ASPH, ASRGL1, ATF3, ATP6V0B, ATP6V0E2, AZGP1, BBS4, BCAS1,
BTG2, BTG3, C3, C4BPA, CCL20, CD27, CD55, CD99, CDH3, CDKN1A, CDKN1B, CDS1, CES1, CHI3L1, CHI3L2, CHL1, COBL, COL4A5, COL5A2, COL9A3, COPS2, CP, CPE, CRIP1, CRK,
CTSH, CTSK, CTSL, CX3CL1, CXCL1, CXCL5, CXCL8, DCLK1, DDIT3, DIXDC1, DLK1, DNAJB2, DRC9, DYNC2LI1, EFNA1, EGFL6, EPS8, ETNK1, FAM13A, FAXDC2, FGB, FGF13, FGG, FN1, FNDC3A,
FOLR1, FOXA1, FTH1, FUCA1, FXR1, GCH1, GDF15, GLUL, GM2A, GMPR2, GNAS, GOLGA8A, GPC3, GPM6B, GPNMB, GPRASP1, GPRC5B, GRB7, GRIA2, HBB, HMOX1, HOXB6, ICAM1, IFNGR1, IL6,
INPP5A, INSR, IPO13, ISG20, ITGB6, ITM2A, JAM3, KCNJ2, KCNS3, KIT, KLHL21, KLHL24, KMO, KRT7, KYNU, LEF1, LETMD1, LGMN, LIMK2, LITAF, LMO3, LPAR6, LTF, LYN, LYZ,
MAGEA12, MAGEA3, MAGEA6, MAN1A1, MAP7, MAP9, MFAP5, MGAT4A, MMP1, MMP10, MMP13, MMP9, MOAP1, MT1M, MTHFD2, MTUS1, MUC4, MUC5B, MYO5A, NDRG1, NECAP1, NEU1, NGDN, NINJ1, NME5,
NPTX2, NQO1, NR3C2, NTRK2, NUPR1, ORM1, OXA1L, PAX5, PBXIP1, PEG10, PEG3, PELI1, PHF20, PIK3IP1, PIP, PIR, PLEKHB1, PLLP, PNN, PNOC, PPFIBP2, PRAME, PROM1, QPCT, RAB40B,
RADX, RCAN2, RETREG1, RGCC, RGS16, S100B, S100P, SAT1, SAV1, SCCPDH, SCGB1A1, SCGB2A1, SCGB2A2, SCNN1A, SDC2, SEC62, SELENOP, SERINC5, SERPINA1, SERPIND1, SERPINF1, SF3B2, SFRP1, SHC1, SHTN1,
SIDT2, SINHCAF, SLC11A2, SLC2A3, SLC34A2, SLC39A8, SMARCA1, SNAP25, SNX10, SOCS1, SOD2, SORBS2, SOSTDC1, SPON1, SPR, ST6GAL1, STAG3, STIMATE, SULT1A1, SWAP70, SYNGR3, TBC1D9, TCF7, TF, TGFBI,
TMEM255A, TMEM87A, TMT1A, TNC, TNFAIP6, TNIP1, TOMM20, TPPP3, TRIM2, TRIM22, TRPS1, TSC22D1, TSPYL5, UCP2, UGT2B28, VAMP1, WBP11, WFDC2, ZBBX, ZMAT3, ZNF226
